CPC006 SKMEL28 6H-BRD-K37865504-10.0
Homo sapiens, Enrichr library LINCS L1000 Chem Pert

Set type: genes differentially expressed after treatment with a drug or compound
Resource: https://clue.io/

Up-regulated or higher (82):
AAK1, ACOX3, ADCY2, AKAP8, AKR1B1, ANXA11, APC2, ARHGAP19, ARMC1, ATP1B1, ATP6V0E1, ATXN10, BRD3OS, BSPRY, C2, CALU, CAPRIN1, CAV1, CCDC144A, CCDC59, CCZ1, CDC14A, CDC25B, CDC45, CDV3,
CEP104, CLBA1, COPZ2, COQ8A, CORO1A, CTBP2, CTBS, CUL4B, CYP4A11, DCTN5, DICER1, DNAJC6, DNTTIP2, DRAM1, EIF4B, ELF5, EZH1, FBXO9, FNDC4, FOXC2, G6PC2, GPR137, GRN, HADHA, HNRNPA3,
HOMER2, HSP90B1, HSPH1, IGHM, IKBKE, ITGBL1, KBTBD11, KCNJ3, KLF3-AS1, KLHL26, LMX1B, MAU2, MELK, MPC2, NABP1, NOX4, NREP, NUP93, PCLAF, PHGDH, PLS1, PRCP, PTGDR, PTK2B, RETREG2,
SH3BP5, SIRT3, STX1A, SYNGR3, TLCD3A, ZC3H7B, ZNF10

Down-regulated or lower (70):
ACSBG1, ADAMTS7, ADRA1A, AHNAK, AKR1C1, AKR7A2, AKT3, ANAPC5, AP1M2, AP1S1, AP1S2, APBB2, API5, APMAP, AQP4, ARHGAP15, ARHGAP25, ARID1A, ARIH1, ASXL2, ATP5MJ, ATP6V0C, BAHCC1, BBIP1, BBS4,
BCL7A, BEND5, BLNK, BLOC1S1, BTC, CACNA1I, CAMLG, CCHCR1, CCL17, CCNB1, CD3G, CEACAM5, CIAO3, COL2A1, CPNE6, CRB1, DNASE1L1, DPYSL4, DUSP7, DYRK1B, EBP, EPB41L1, ERAP2, ERBB3, FPGS,
GARS1, GGA2, GJD2, GOLGB1, HESX1, HLA-DRA, IL16, IPO7, ITFG1, KCNK5, KLK8, KPLCE, LPGAT1, MRPS2, NPR2, OGFOD3, POLD4, PYCR1, RAB11FIP2, RMC1
